# cefadroxil

Organism: Homo sapiens
Source: Harmonizome dataset LINCS L1000 CMAP Chemical Perturbation Consensus Signatures
Set type: small molecule perturbation
Association: gene-small molecule associations by differential expression of gene following small molecule perturbation
Measurement: gene expression by L1000 assay

A cephalosporin bearing methyl and (2R)-2-amino-2-(4-hydroxyphenyl)acetamido groups at positions 3 and 7, respectively, of the cephem skeleton. (Chemical Entities of Biological Interest Ontology, CHEBI_3479)

Decreased expression (1):
- RRP8 (ribosomal RNA processing 8)
